Organism: Homo sapiens
Source: Harmonizome dataset LINCS L1000 CMAP Chemical Perturbation Consensus Signatures
Set type: small molecule perturbation
Association: gene-small molecule associations by differential expression of gene following small molecule perturbation
Measurement: gene expression by L1000 assay

Increased expression (4):
NUP160, SEMA4F, SHROOM2, SLC4A1AP

Decreased expression (10):
SUZ12 TACR2 ETV7 SCN2B FRS2 IGFALS IDH2 BTG1 ITGA7 FAM110D

Gene list: BRD-K89551737
